CPC014 A549 24H-l-6307-10.0
Homo sapiens, Enrichr library LINCS L1000 Chem Pert

Set type: genes differentially expressed after treatment with a drug or compound
Resource: https://clue.io/

Up-regulated or higher (60):
ITGB6, ZNRF4, HUS1, CDC14A, TCF12, ZZZ3, IDH3G, ZNHIT1, ST8SIA3, AAK1, HNRNPA3, ZNF84, NR0B1, LSM14A, FAM234B, COCH, LRCH1, B9D2, SRCAP, MBNL2, ZNF839, ZPBP, ZSCAN12, APOE, SHTN1,
PIGF, APLNR, BRAP, ZYX, TANC2, PTGDR, LOX, JUN, ANAPC5, ZP2, ZRSR2, CD40, CWH43, PRPH, ZZEF1, CYP2A7P1, NR0B2, TALDO1, PATJ, LOC100170939, DNAJC6, POLR1HASP, MIS18A, ADAMTS8, EPS15,
ZSWIM8, CUL5, ZNF93, GNL3L, PTMA, ATOSB, PIN1P1, LIG3, DYRK1B, EHD2

Down-regulated or lower (62):
- ACTG1 (actin gamma 1)
- ACTL8 (actin like 8)
- ADAMTS9 (ADAM metallopeptidase with thrombospondin type 1 motif 9)
- ADCY2 (adenylate cyclase 2)
- ADGRB3 (adhesion G protein-coupled receptor B3)
- AGK (acylglycerol kinase)
- AGRN (agrin)
- ANK2 (ankyrin 2)
- ARHGAP33 (Rho GTPase activating protein 33)
- ARMH3 (armadillo like helical domain containing 3)
- ASPHD1 (aspartate beta-hydroxylase domain containing 1)
- ATRX (ATRX chromatin remodeler)
- AURKA (aurora kinase A)
- B4GALT3 (beta-1,4-galactosyltransferase 3)
- BHLHE40 (basic helix-loop-helix family member e40)
- BID (BH3 interacting domain death agonist)
- BLCAP (BLCAP apoptosis inducing factor)
- BTBD7 (BTB domain containing 7)
- CAPN9 (calpain 9)
- CARMIL1 (capping protein regulator and myosin 1 linker 1)
- CBLB (Cbl proto-oncogene B)
- CCL5 (C-C motif chemokine ligand 5)
- CEP135 (centrosomal protein 135)
- CHD3 (chromodomain helicase DNA binding protein 3)
- CHRNA3 (cholinergic receptor nicotinic alpha 3 subunit)
- COASY (Coenzyme A synthase)
- CRYGC (crystallin gamma C)
- DAXX (death domain associated protein)
- DENR (density regulated re-initiation and release factor)
- DHRS2 (dehydrogenase/reductase 2)
- DICER1 (dicer 1, ribonuclease III)
- EHMT1 (euchromatic histone lysine methyltransferase 1)
- EIF4EBP1 (eukaryotic translation initiation factor 4E binding protein 1)
- ELK4 (ETS transcription factor ELK4)
- EPS8L2 (EPS8 signaling adaptor L2)
- ERAL1 (Era like 12S mitochondrial rRNA chaperone 1)
- ESRRA (estrogen related receptor alpha)
- FAM149B1 (family with sequence similarity 149 member B1)
- FIP1L1 (factor interacting with PAPOLA and CPSF1)
- FNDC3A (fibronectin type III domain containing 3A)
- FZR1 (fizzy and cell division cycle 20 related 1)
- GJB3 (gap junction protein beta 3)
- GTF2E2 (general transcription factor IIE subunit 2)
- H3-3B (H3.3 histone B)
- HBB (hemoglobin subunit beta)
- HHEX (hematopoietically expressed homeobox)
- HMBS (hydroxymethylbilane synthase)
- KYAT3 (kynurenine aminotransferase 3)
- LHX2 (LIM homeobox 2)
- LINC00574 (long independently transcribed non-coding RNA 574)
- MELK (maternal embryonic leucine zipper kinase)
- MTCL1 (microtubule crosslinking factor 1)
- NRIP3 (nuclear receptor interacting protein 3)
- OXCT1 (3-oxoacid CoA-transferase 1)
- PYGL (glycogen phosphorylase L)
- RAB4A (RAB4A, member RAS oncogene family)
- SDHB (succinate dehydrogenase complex iron sulfur subunit B)
- SLC25A16 (solute carrier family 25 member 16)
- SOCS2 (suppressor of cytokine signaling 2)
- TMCO1 (transmembrane and coiled-coil domains 1)
- UBE2J1 (ubiquitin conjugating enzyme E2 J1)
- ZNF821 (zinc finger protein 821)
